Organism: Homo sapiens
Source: CM4AI KOLF21J CRISPRi Gene Perturbation Atlas, Harmonizome

Up-regulated genes (238):
AAR2, ABCA9, ABLIM3, ACE2, ACKR2, ACOT1, ACRV1, ACSBG2, ACTR3C, ADAMTSL5, ADGRF3, AKAP14, AKR7A3, AKR7L, AKT2, ALDH3A1, AMER3, AMN1, APOC4, ARGFX, ARMH2, ARRDC4, ATP2B3, ATP5F1D, AVPR1B,
BATF, BIRC3, BRD7, BTC, C17orf107, C1orf141, C1QL3, C2CD4A, C2CD4B, CACUL1, CCDC195, CCNA1, CCT6A, CD300LF, CD300LG, CD48, CD8A, CDH24, CDK5RAP3, CELA1, CFAP184, CFAP276, CHRM1, CLEC4M, CNGB3,
CRK, CXCL13, CYP1A2, CYP2D6, CYP2E1, DDX25, DDX53, DNAAF6, DRC11L, DRD5, ERICH3, ERMN, EVPL, FAM13B, FAM89B, FOXS1, FRK, FSCN2, FSHR, GAGE1, GARIN1A, GBX2, GCGR, GH1, GIMAP4,
GJB1, GMCL2, GNGT1, GPR17, GPR35, GPR6, GPRC5D, GRP, GSC, H2BC3, HBB, HHATL, HMGB4, HNF1A, HPX, HRG, HRH4, ICAM5, IFI30, IFIT2, IFITM10, IFITM5, IGF2BP3, IL13, IL23R,
IL31RA, INPP5B, IPO9, IRX4, ITGB6, ITIH6, KCNJ15, KCNN2, KCNN4, KDM4C, KL, KLHL30, KLK12, KRT23, LAMP3, LCN12, LITAFD, LRRN4CL, LSM7, LTB, LTK, MACIR, MAGEA3, MAGEB1, MAGEB3,
MAGED4, MAGED4B, MESP1, MINDY2, MINDY4B, MOV10L1, MRPS10, MS4A5, MSX1, MUC4, MYL10, MYMK, NAP1L2, NDST4, NLRP14, NLRP5, NLRP6, NPTX1, NTN5, NUTM2A, OLFM4, OR10AG1, OR51I2, OR5V1, OR9H1,
PCDHB8, PDILT, PDYN, PEX14, PGLYRP1, PIGT, PIGZ, PNLDC1, PNMA6F, POU2AF1, PPBP, PPP1R14C, PRH2, PRMT9, PRR20G, PRR35, PRSS21, RAB34, RAB40AL, RAG1, RFPL3, RGS10, RHBDD3, RIC8A, RNASE7,
RNF17, RPL3L, S100A1, SCUBE2, SEPTIN14, SERBP1, SERPINA10, SH2D1B, SLC12A3, SLC25A2, SLC25A3, SLC2A7, SLC5A1, SLC60A2, SLC6A5, SLC8A2, SLC9C2, SLITRK1, SLTM, SMC4, SMIM35, SMLR1, SOWAHB, SP9, SSTR5,
STAT4, STEAP4, STK16, STMND1, SYNDIG1L, SYT15, TAS2R10, TAS2R5, TAS2R50, TBC1D26, TEX26, TGM6, TIGIT, TMEM191B, TMEM255A, TMEM95, TMPRSS11D, TNFSF15, TPH1, TPPP2, TRAF3IP3, TRIM31, TRMT112, TRPV3, TUBB8B,
TWIST1, UCN, UNC93A, UQCC5, VPS26B, WFDC10A, WFDC11, WNT7B, YIF1A, ZNF337, ZNF616, ZNF750, ZPBP

Silenced gene: LHX2
